BRD-K71982936
Homo sapiens, Harmonizome dataset LINCS L1000 CMAP Chemical Perturbation Consensus Signatures

Set type: small molecule perturbation
Association: gene-small molecule associations by differential expression of gene following small molecule perturbation
Measurement: gene expression by L1000 assay

Increased expression (66):
SCRN1, HLA-DMA, POLH, KCNF1, F3, TARBP1, INSIG1, MYL7, ELOVL2, LILRA4, BIRC7, TBX6, H2BC15, SCD, FGF8, KCNC3, TCTA, PLCG2, HSD17B7, HAMP, LSS, TBX19, SUPT3H, RUBCNL, HOXA6,
ARHGAP28, COL9A3, B3GAT1, CYTH3, GALR1, CCR7, VRTN, ADH1C, CDK3, HES2, SFRP5, RASA3, ZBTB16, ASGR1, PRB1, ST3GAL1, GATAD1, GOLGA2P5, CNIH3, PNMA3, CYP1A1, GRAMD2B, GPR32, ANKZF1, IQCC,
NMRK2, LLGL2, FLT3LG, TNKS2, ZBTB32, RIMS1, MAU2, FGD1, XIC, CYP3A5, FCGBP, NSDHL, ATM, WFDC8, ABCA11P, MYL5

Decreased expression (79):
- FASTKD5 (FASTK mitochondrial RNA regulator 5)
- RANBP6 (RAN binding protein 6)
- ANKRD40 (ankyrin repeat domain 40)
- MPP3 (MAGUK p55 scaffold protein 3)
- TPSAB1 (tryptase alpha/beta 1)
- IDH3B (isocitrate dehydrogenase (NAD(+)) 3 non-catalytic subunit beta)
- CRK (CRK proto-oncogene, adaptor protein)
- PPID (peptidylprolyl isomerase D)
- S100A9 (S100 calcium binding protein A9)
- PTH2R (parathyroid hormone 2 receptor)
- S100A8 (S100 calcium binding protein A8)
- PEPD (peptidase D)
- SLC7A9 (solute carrier family 7 member 9)
- TRAPPC12 (trafficking protein particle complex subunit 12)
- NOP56 (NOP56 ribonucleoprotein)
- HIF1AN (hypoxia inducible factor 1 subunit alpha inhibitor)
- PRORP (protein only RNase P catalytic subunit)
- SLC13A3 (solute carrier family 13 member 3)
- NCBP3 (nuclear cap binding subunit 3)
- CEACAM3 (CEA cell adhesion molecule 3)
- P4HA2 (prolyl 4-hydroxylase subunit alpha 2)
- TNK1 (tyrosine kinase non receptor 1)
- VPS16 (VPS16 core subunit of CORVET and HOPS complexes)
- MNDA (myeloid cell nuclear differentiation antigen)
- CXCR1 (C-X-C motif chemokine receptor 1)
- PIK3CA (phosphatidylinositol-4,5-bisphosphate 3-kinase catalytic subunit alpha)
- C10orf88 (chromosome 10 open reading frame 88)
- TK1 (thymidine kinase 1)
- KRT32 (keratin 32)
- GRB7 (growth factor receptor bound protein 7)
- GPATCH3 (G-patch domain containing 3)
- TUBA1B (tubulin alpha 1b)
- SPATS2 (spermatogenesis associated serine rich 2)
- DUSP7 (dual specificity phosphatase 7)
- HNRNPR (heterogeneous nuclear ribonucleoprotein R)
- SRGN (serglycin)
- MYDGF (myeloid derived growth factor)
- S100A6 (S100 calcium binding protein A6)
- NCF2 (neutrophil cytosolic factor 2)
- HEXIM1 (HEXIM P-TEFb complex subunit 1)
- SLC25A14 (solute carrier family 25 member 14)
- LRP2 (LDL receptor related protein 2)
- TMEM11 (transmembrane protein 11)
- IFT56 (intraflagellar transport 56)
- FCGR3B (Fc gamma receptor IIIb)
- ZBED4 (zinc finger BED-type containing 4)
- ADAM30 (ADAM metallopeptidase domain 30)
- DCTN5 (dynactin subunit 5)
- DCAF10 (DDB1 and CUL4 associated factor 10)
- MAP7 (microtubule associated protein 7)
- FRG1 (FSHD region gene 1)
- MAK16 (MAK16 homolog)
- CRB1 (crumbs cell polarity complex component 1)
- NEUROD2 (neuronal differentiation 2)
- GATB (glutamyl-tRNA amidotransferase subunit B)
- KIAA0319L (KIAA0319 like)
- PPA2 (inorganic pyrophosphatase 2)
- TRIM21 (tripartite motif containing 21)
- URI1 (URI1 prefoldin like chaperone)
- SSUH2 (ssu-2 homolog)
- NEO1 (neogenin 1)
- BTRC (beta-transducin repeat containing E3 ubiquitin protein ligase)
- CHTOP (chromatin target of PRMT1)
- GTF3C4 (general transcription factor IIIC subunit 4)
- ELANE (elastase, neutrophil expressed)
- UBAC1 (UBA domain containing 1)
- TBL3 (transducin beta like 3)
- SFI1 (SFI1 centrin binding protein)
- NSFL1C (NSFL1 cofactor)
- COIL (coilin)
- KBTBD4 (kelch repeat and BTB domain containing 4)
- CADM3-AS1 (CADM3 antisense RNA 1)
- REXO4 (RNA exonuclease 4)
- SLC28A3 (solute carrier family 28 member 3)
- CCNJ (cyclin J)
- PRODH (proline dehydrogenase 1)
- ZNF394 (zinc finger protein 394)
- SLC22A2 (solute carrier family 22 member 2)
- ETF1 (eukaryotic translation termination factor 1)
